Organism: Homo sapiens
Source: Harmonizome dataset Carcinogenome Chemical Perturbation Carcinogenicity Signatures
Set type: small molecule perturbation
Association: gene-small molecule perturbation associations by differential expression of gene following small molecule perturbation
Measurement: gene expression by L1000 assay

Increased expression (18):
LAGE3, SNAP25, SPAG4, ACAA1, E2F2, MICALL1, CCP110, ATP6AP1, SLC25A13, NUDT18, MRPL18, CAMKMT, OCEL1, RBKS, HOXA5, ODAM, PABPC3, UFC1

Decreased expression (38):
- PPP2R5E (protein phosphatase 2 regulatory subunit B'epsilon)
- RPIA (ribose 5-phosphate isomerase A)
- FIS1 (fission, mitochondrial 1)
- TIPARP (TCDD inducible poly(ADP-ribose) polymerase)
- DNAJA3 (DnaJ heat shock protein family (Hsp40) member A3)
- WASHC4 (WASH complex subunit 4)
- GTPBP8 (GTP binding protein 8)
- MRPS2 (mitochondrial ribosomal protein S2)
- LDHD (lactate dehydrogenase D)
- NAMPT (nicotinamide phosphoribosyltransferase)
- ECHDC3 (enoyl-CoA hydratase domain containing 3)
- TRIB3 (tribbles pseudokinase 3)
- TRAPPC14 (trafficking protein particle complex subunit 14)
- FOS (Fos proto-oncogene, AP-1 transcription factor subunit)
- MAPKAPK3 (MAPK activated protein kinase 3)
- PPP1R26 (protein phosphatase 1 regulatory subunit 26)
- ADRB2 (adrenoceptor beta 2)
- GNG11 (G protein subunit gamma 11)
- PUS7 (pseudouridine synthase 7)
- AGK (acylglycerol kinase)
- HEATR1 (HEAT repeat containing 1)
- NECAP2 (NECAP endocytosis associated 2)
- COG5 (component of oligomeric golgi complex 5)
- ECM2 (extracellular matrix protein 2)
- MED22 (mediator complex subunit 22)
- CREB1 (cAMP responsive element binding protein 1)
- CYB561 (cytochrome b561)
- TIMM44 (translocase of inner mitochondrial membrane 44)
- MGRN1 (mahogunin ring finger 1)
- BCAP29 (B cell receptor associated protein 29)
- DUS4L (dihydrouridine synthase 4 like)
- PRKAR2B (protein kinase cAMP-dependent type II regulatory subunit beta)
- ZFPM2 (zinc finger protein, FOG family member 2)
- LYRM4 (LYR motif containing 4)
- GNB2 (G protein subunit beta 2)
- RASA2 (RAS p21 protein activator 2)
- CMTR1 (cap methyltransferase 1)
- ARHGAP29 (Rho GTPase activating protein 29)

Gene set: CRCGN017_MCF10A.TP53.M_24H:K17
2-aminoanthracene 33.77 um perturbation at 24 h in MCF10A.TP53.M (Carcinogenome)
